# CPC006 HCC515 24H-BRD-K86574132-48.0

Organism: Homo sapiens
Source: Enrichr library LINCS L1000 Chem Pert
Set type: genes differentially expressed after treatment with a drug or compound
Resource: https://clue.io/

Up-regulated or higher (115):
ACAN, ACAP1, ADCYAP1, AK2, AKR1C2, ALOX5AP, AMZ2, ANGPT2, ANK1, ANP32A, APBA1, APEH, APOBEC3A, APOBEC3B, ARHGAP12, ARHGEF3, ARID5A, ASCC1, ASCL1, ASRGL1, ATP6V0E1, BCR, BNC2, C11ORF48, C2CD5,
C6orf120, CAPN10, CAV2, CAV3, CBLL1, CCDC25, CCHCR1, CCL25, CCNA2, CDH3, CDHR1, CEP76, CEP97, CFH, COL1A1, COL8A2, CROCC, CRYBG2, CT62, CYP1A2, DCAF10, DENND2D, DNMT3L, DOCK6, DPM2,
DSE, DSG1, EDEM3, EI24, ELAVL1, EP300, EPOR, ERLIN1, EZH1, FERRY3, GLRA3, GPHN, GTSE1, H4C1, HDGFL3, HEY1, HLF, HMX1, HRH3, HS2ST1, HSD17B11, IFNAR1, IL17RC, INO80B, INVS,
IRS4, ITGA10, ITPR2, JPT2, JUN, KAT8, KCNMA1, LOXL1, MAIP1, MNAT1, MPIG6B, NPAS1, PCK2, PID1, PKP3, PMM2, PNLIPRP2, POLD4, POLE2, PPARG, PROS1, PSG1, PTK2B, RNF34, RPA2,
SDHAF3, SH3BP5, SHB, STX1A, SYK, SYNGR3, TAX1BP1, THAP11, TRIM13, VIPAS39, VWA7, WASHC3, ZNF287, ZNF329, ZSCAN32

Down-regulated or lower (220):
ABHD5, ACOT13, ACTA1, ACTB, ACTR5, ADAM5, ADAMTS9, ADAR, ADCK2, ADCY1, ADGRA2, ADGRE3, AGGF1, AKTIP, ALAD, ALOX12, ALOX12B, ALOX5, ALPL, AMBRA1, AMD1, AMH, ANAPC5, ANKHD1, ANKRD12,
ANKRD46, ANO10, ANXA5, AP4S1, APAF1, APOA1, APP, APPBP2, APRT, AQP1, ARAP3, ARHGAP26, ARHGDIB, ARL1, ARMC8, ARMH3, ARSB, ASB1, ASB8, ASNS, ASTN1, ATP5MJ, ATP6V0A1, ATP6V1D, ATP8B4,
AURKA, BACH1, BCL6, BICC1, BMAL1, BTBD7, BZW1, C2CD2, C7, C8A, CACNG1, CALR, CAPNS1, CAPRIN1, CAPZA1, CBX8, CCDC40, CCDC81, CCDC92, CCPG1, CD164, CD47, CDC16, CDC42EP3, CDH18,
CDHR5, CDKL3, CDKL5, CDKN2D, CENPN, CES3, CETP, CHD9, CHRNA4, CHST3, CIAO3, CLTB, CLTC, CLTCL1, CNIH1, CNOT4, CNTLN, CNTNAP1, COL10A1, COL4A6, COL5A1, COPE, COX5B, COX6A1, CPNE6,
CPOX, CR2, CRISP3, CRK, CRYBB1, CSGALNACT2, CXCL1, CYP2C9, DBN1, DCAKD, DDAH1, DDOST, DDX5, DEGS1, DFFB, DNAAF1, DNAJC9, DOT1L, DSCC1, DUSP3, DYNC1H1, EED, EGFL6, EGFR, EIF4EBP1,
ELMO1, FAM13A, FBXW4P1, FERMT2, FGFR2, FOLH1, FRAT1, FRAT2, FUBP1, FUT2, FXYD3, GABBR1, GABRG2, GAS7, GDF2, GFI1B, GK, GM2A, GMIP, GML, GNA11, GNB3, GPATCH3, GPM6A, GPR161,
GPX7, GTF2A1, GTPBP4, GUCY1A2, H2AC4, H2AC6, H2AC8, H2BC5, H4C4, HIF1AN, HLA-DMA, HMGCS1, HNRNPC, HOXC4, HPCA, HROB, IARS2, IDH3G, IER3IP1, IGFBP1, IGFBP2, IKBKE, IL1B, IL22RA1, JMJD6,
KIFBP, KIR2DS5, LAGE3, LDAH, LHCGR, LINC01565, LRRC41, LSR, MACF1, MBTPS1, NKAPD1, NRIP3, NRP1, OXCT1, PAFAH1B1, PAFAH1B3, PDIA6, PNMT, POP4, PPP1R13B, PPWD1, PSMG1, PTK2, PTPRC, RAB31,
RNF128, RPL39L, SACK1E, SATB1, SMC4, SPAG7, STAT5B, TFDP1, TGFBR2, TIMM17B, TRAM2, TRAPPC6A, WASF3, XBP1, ZC2HC1C, ZNF10, ZSCAN12, ZSCAN16, ZYX, ZZEF1
